Organism: Homo sapiens
Source: CM4AI KOLF21J CRISPRi Gene Perturbation Atlas, Harmonizome

Up-regulated genes (577):
TENM3, KREMEN2, HTATIP2, RNASE4, MLXIPL, CFAP69, PTPN18, PRRX2, ACKR5, SPRYD3, PBX4, HHLA1, ZNF630, ILF3, SLC15A1, QPCTL, MMP11, CARD6, EXOC3, PPP1R9B, ETV3, IL17RC, FBXO32, ADORA2B, GHR,
FLII, PKD1, RASGEF1C, SBK2, CRAT, HYAL1, USH2A, AMDHD1, YAF2, RGS14, MMP26, COL25A1, SYNPO2L, ATN1, CLVS2, CEP19, MEF2D, DYNC1LI2, KLK5, UBE2G1, SAR1A, TCEA3, CPNE8, DDX31, FOXO3B,
CAV3, EHHADH, NPR1, RTP1, AP4B1, HSCB, SLITRK3, REDIC1, C2orf15, TCTA, CYB561D1, SHARPIN, ZFAND2B, ITGA5, MAP6, CEL, CCDC175, DUSP7, PADI3, HJURP, RPGRIP1, NEMF, FAIM, RAB24, PLCG2,
ABI3BP, ARHGAP6, CTU1, GOPC, TAC3, GABRE, ZNF589, PHIP, TSPAN9, ARMH1, SLC2A4, DCDC1, NKX1-2, SEZ6, PCDHGB7, LGALS8, TBC1D9B, ZNF771, INTS11, ADGRA2, LIME1, ZPBP, ULK2, GRIPAP1, CMSS1,
ADCY8, EEF1AKMT3, CLEC4F, ATP6V0A4, DDX51, HEPHL1, INKA1, PLAA, AJAP1, GPX2, RDM1, KLHL10, ARFIP2, KCNMB3, FNDC5, RARA, TRIM35, MISO1, LRRC3B, MMD, SAMD10, FSD2, SLC16A12, NCOA6, ZNF701,
H4C4, NIPSNAP3A, HAO2, OLIG1, ORMDL3, TCEANC, NT5E, RNF144B, ADAMTSL2, ADIRF, C11orf71, APOA1, RIPPLY3, TMEM101, MKRN2OS, AMY2B, GFOD1, LRRC39, GTPBP10, NOMO2, PLAU, GNGT2, KCND3, AGPAT4, VIPR2,
WDHD1, GYPE, CUBN, FSTL3, PRPH2, LRP2, WSCD2, MICALL2, ANKK1, UAP1L1, PRPSAP1, APBA1, ZNF324B, SPATA24, WDR87, ZIC1, MAP1A, KITLG, ABCA1, SOD2, MTHFD1L, CAPN7, GPATCH11, MEPE, GALNT4,
NIPA1, NECAB2, VSTM2L, GPR27, SYNRG, AKAP19, RILP, FAM219A, SLC41A1, PAPLN, GRIA1, RPS6KC1, ZNF628, CCDC81, CDC42BPB, C1orf202, RASAL1, NUP107, MAST4, HSPA2, YJEFN3, SATL1, GATA3, SLC67A2, CCDC180,
EDN1, EGR1, SCN9A, NMNAT3, KLHL22, GCH1, SPATA2, UBE2QL1, BNIP1, SMIM29, FAAH, LAMA1, MST1R, SCUBE1, TRIM11, VSIG10L, ZNG1F, GPR183, SGSM2, HSF5, AIM2, PRR15, KTI12, NINJ1, KLRD1,
TMEM231, KLC2, PENK, TMEM79, PHACTR1, IL15RA, DMAP1, RNF169, FHAD1, TAFA3, PTPRS, SLU7, MCCC2, MED18, NCAM1, TCF19, CD248, ENTPD6, TOM1, LY75, C16orf54, SERP2, UBE2U, NPHP1, SLC30A1,
DDIT4L, ERMARD, AOPEP, ITGB4, CRISPLD2, SPEG, RNF128, SLC49A4, AKAP9, ZNF723, RNASE1, GID8, TESK1, ADGRE2, OR56B2, SLCO4C1, PDK3, GOLGA4, SYT10, GUCD1, WDR88, CLSTN2, DNAJB13, APOB, TBCD,
EIF1AD, PLCXD2, GLB1L2, LGALS14, PNMA1, EGLN1, SLC39A13, TIGD1, AGMAT, PCDHA1, ZNF395, PNMA2, CHST2, FBXL22, GRM1, LGR6, PRIM1, ADCY7, ZNF408, TEX2, TMEM238, SMIM10L2B, EIF5A, CALCRL, CCDC181,
HECA, SYTL3, MUC4, TANGO2, PXK, SACK1F, ZNF816, FGF7, POMT2, USP33, PKIG, IHH, H2BC12, CBX7, KLK7, PTBP2, KCNJ11, ACKR4, RHOU, SNTG2, HS1BP3, MCEE, JMJD4, ZNF30, C7orf25,
NMT2, GRIK3, NAIF1, KLK6, DCAF12L2, TSPAN15, TIGIT, ZBED3, ZNF671, ZNF354C, SCN3B, CLRN1, ACVR1B, GAL3ST1, RNF123, HLA-DQB1, SLC43A3, SDK2, LRRIQ1, PAQR4, CFTR, CHPF2, ENTPD3, ABCB5, LNX2,
NT5C3A, KIF5A, STK3, C1QTNF12, GPA33, CABIN1, HPSE, ELOVL1, OGFOD2, H2BC14, SAMD5, GUCA1A, KIDINS220, KLHDC9, CAPN3, TCIRG1, HSD17B8, GNPTG, TTC6, TNFRSF1B, ADGB, H2BC9, TMED6, FSAF1, ZNF283,
FSCN3, PABPC5, SKAP1, SHLD1, NIBAN3, ADGRG6, ABO, ZNF527, CHTF8, KLHL32, PYGL, IRX4, GLMP, CASP10, OR6A2, COL22A1, GGNBP2, KCND2, PAH, SPDYE12, ZNF547, KISS1R, CHRNE, GDPD5, DNM3,
CFAP251, SCML1, ZNF347, ANKRD45, DCLK3, CFAP144, PLPPR2, DNAJB7, GAN, BMP1, SLITRK4, OR2A12, TMEM169, SCD, SLC2A11, CNPY4, MROH7, ZNF26, BRIP1, MEGF9, OR13A1, SHD, RGS7BP, JHY, GBGT1,
HERC2, SYP, SMPD4, CELSR3, TRMT2A, ANPEP, NUP210L, RANBP2, IL1A, LRRC4, ACBD4, D2HGDH, FOS, ARL10, ALDH1A2, SMOX, TSPEAR, LYSMD1, MMP28, COLGALT2, LDLRAD4, FAM216B, FOXE3, ARPC1A, RGPD8,
CCDC160, ANAPC4, MINDY3, CSAG3, NT5DC1, CES3, USP32, SCN11A, SLC37A2, DLX4, ACER2, RIMS4, VIPAS39, VAX2, TEX29, ZBTB45, TMEM114, INHBC, MUCL3, GREB1L, KDM6B, PLPP7, SFRP4, TBX19, DEUP1,
CNKSR1, CTF1, CGREF1, MMRN2, MYH3, IGSF11, RBP2, DRC4, TM4SF18, DIO2, ACSL1, IL17RE, DMGDH, ELMOD2, SLC13A5, C11orf86, FYN, ACMSD, GPRC5B, CYBC1, SLC4A5, GLYATL1, NUP153, SPDYE3, DNAH7,
VPS18, TMEM222, TCEAL5, TMEM190, ZNF454, OSMR, LOXL4, MYH11, TMEM250, PCK2, MTBP, PITPNM3, KCNH5, PI4K2B, CCNF, SERTAD4, ATP7A, SYT3, C19orf18, LIN7B, GOLGA6L10, SACK1H, RNF122, SULT1C2, MPC1,
ADGRG3, ZNF470, CASKIN1, COL15A1, CDH22, STARD5, ANO1, MIIP, TBXAS1, PNMT, CA14, TONSL, CDC25A, GPR153, TWNK, CRLF3, SLC41A2, FAM20A, TGFBR3, SLC61A1, DYNC2LI1, PHC2, RASL10B, LAMB2, ATP6V0E2,
FMO4, A4GALT, SLC2A10, ERAP1, ROR1, IL20RA, CCDC22, SHC3, GARIN1B, RCE1, POPDC3, UQCC6, SYNJ2, RBM46, OGDHL, ADAM28, SUSD4, LCK, OR2F1, XIAP, GRID1, TUBB8, CCDC39, TRAF1, CR2,
UFD1, SETMAR

Silenced gene: EIF6
